BCB000040-7554
Homo sapiens, Harmonizome dataset CMAP Signatures of Differentially Expressed Genes for Small Molecules

Set type: small molecule perturbation
Association: gene-small molecule associations by differential expression of gene following small molecule perturbation
Measurement: gene expression by microarray

Increased expression (99):
ANAPC5, ANK3, ARFRP1, ARHGAP1, ARHGEF9, ASTN2, ATP2B4, ATXN1, BABAM2, BUB1, C14orf132, CCDC22, CD46, CDC42EP2, CHMP7, CUL4A, DAPK3, DCAF11, DDX31, DEAF1, DLEU2, DOCK1, ENDOD1, ERLIN1, ERO1A,
ESR1, EXOC7, FAS, FBXO34, FKBP10, FZD5, GLCE, GLMN, GLYR1, GNA13, GTF2I, HLA-G, HMOX2, HS2ST1, ITSN1, KDSR, LRRC1, MAP3K4, MED14, METTL3, MLLT10, MTF2, MTFR1, NEDD4L, NNT,
PALS1, PEX7, PINK1, PLXND1, PPIL2, PPP2R1B, PROS1, PRUNE1, PUM1, QTRT1, RAB11FIP3, RAB5C, RARG, RIPK1, SCARB2, SCD, SEC22A, SEC23A, SLC11A2, SMA4, SNAP23, SNAPC3, SNORA21, SPAST, SS18,
STAT1, STX6, TAF6L, TAF9B, TCF7L2, TET3, TGOLN2, TIMM10B, TMEM259, TPST2, TRAPPC10, TRIO, TTC9, UBE2L3, URGCP, USP12, USP34, VEGFA, WASF3, WDR1, XRCC4, ZC3H12A, ZFP36L2, ZNF189

Decreased expression (97):
- TRMT2A (tRNA methyltransferase 2A)
- CRELD1 (CRELD disulfide isomerase 1)
- FMOD (fibromodulin)
- KIAA0894
- PLD2 (phospholipase D2)
- TUBA3D (tubulin alpha 3d)
- DDX4 (DEAD-box helicase 4)
- MSI1 (musashi RNA binding protein 1)
- AHDC1 (AT-hook DNA binding motif containing 1)
- KCNN1 (potassium calcium-activated channel subfamily N member 1)
- IL12RB1 (interleukin 12 receptor subunit beta 1)
- CLUHP3 (CLUH pseudogene 3)
- WLS (Wnt ligand secretion mediator)
- PIGQ (phosphatidylinositol glycan anchor biosynthesis class Q)
- CHRNA9 (cholinergic receptor nicotinic alpha 9 subunit)
- MC1R (melanocortin 1 receptor)
- RAB3A (RAB3A, member RAS oncogene family)
- GNB1L (G protein subunit beta 1 like)
- MUC2 (mucin 2, oligomeric mucus/gel-forming)
- A1CF (APOBEC1 complementation factor)
- ALOX12P2 (arachidonate 12-lipoxygenase pseudogene 2)
- ABHD4 (abhydrolase domain containing 4, N-acyl phospholipase B)
- ITGA3 (integrin subunit alpha 3)
- MFSD11 (major facilitator superfamily domain containing 11)
- KLHL25 (kelch like family member 25)
- FBXW12 (F-box and WD repeat domain containing 12)
- RAB33A (RAB33A, member RAS oncogene family)
- UBXN8 (UBX domain protein 8)
- TAF13 (TATA-box binding protein associated factor 13)
- TNRC6B (trinucleotide repeat containing adaptor 6B)
- H2AC13 (H2A clustered histone 13)
- CAPRIN2 (caprin family member 2)
- HIRA (histone cell cycle regulator)
- GNG4 (G protein subunit gamma 4)
- GNA15 (G protein subunit alpha 15)
- VAX2 (ventral anterior homeobox 2)
- TAS2R4 (taste 2 receptor member 4)
- SMPDL3B (sphingomyelin phosphodiesterase acid like 3B)
- GMPPA (GDP-mannose pyrophosphorylase A)
- AGMAT (agmatinase (putative))
- PRF1 (perforin 1)
- C1orf35 (chromosome 1 open reading frame 35)
- RNF126P1 (ring finger protein 126 pseudogene 1)
- OR7E47P (olfactory receptor family 7 subfamily E member 47 pseudogene)
- TSC22D4 (TSC22 domain family member 4)
- SLC26A10P (solute carrier family 26 member 10, pseudogene)
- KIFC1 (kinesin family member C1)
- CNPY3 (canopy FGF signaling regulator 3)
- PIGN (phosphatidylinositol glycan anchor biosynthesis class N)
- ERC2-IT1 (ERC2 intronic transcript 1)
- H1-3 (H1.3 linker histone, cluster member)
- PAX1 (paired box 1)
- DAGLA (diacylglycerol lipase alpha)
- ZKSCAN3 (zinc finger with KRAB and SCAN domains 3)
- IER3IP1 (immediate early response 3 interacting protein 1)
- WNT16 (Wnt family member 16)
- OPHN1 (oligophrenin 1)
- GPRIN2 (G protein regulated inducer of neurite outgrowth 2)
- NFAT5 (nuclear factor of activated T cells 5)
- GTF2A1 (general transcription factor IIA subunit 1)
- S100A7 (S100 calcium binding protein A7)
- AUTS2 (activator of transcription and developmental regulator AUTS2)
- LHX1 (LIM homeobox 1)
- MEP1B (meprin A subunit beta)
- RNF2 (ring finger protein 2)
- XAF1 (XIAP associated factor 1)
- RHBG (Rh family B glycoprotein)
- ETAA1 (ETAA1 activator of ATR kinase)
- HSPB6 (heat shock protein family B (small) member 6)
- CTRL (chymotrypsin like)
- RAB3IL1 (RAB3A interacting protein like 1)
- ZNF219 (zinc finger protein 219)
- RAB11FIP5 (RAB11 family interacting protein 5)
- STRA6 (signaling receptor and transporter of retinol STRA6)
- POLH (DNA polymerase eta)
- RORC (RAR related orphan receptor C)
- FAAP24 (FA core complex associated protein 24)
- MMP13 (matrix metallopeptidase 13)
- OAS3 (2'-5'-oligoadenylate synthetase 3)
- ACKR5 (atypical chemokine receptor 5)
- SP4 (Sp4 transcription factor)
- ZNF74 (zinc finger protein 74)
- H4C3 (H4 clustered histone 3)
- ZNF254 (zinc finger protein 254)
- IL4R (interleukin 4 receptor)
- KCNS1 (potassium voltage-gated channel modifier subfamily S member 1)
- RIN1 (Ras and Rab interactor 1)
- VASP (vasodilator stimulated phosphoprotein)
- CD79B (CD79b molecule)
- JAM2 (junctional adhesion molecule 2)
- ZNF862 (zinc finger protein 862)
- LOC79999
- SIRT2 (sirtuin 2)
- CYP17A1 (cytochrome P450 family 17 subfamily A member 1)
- CRY2 (cryptochrome circadian regulator 2)
- DFFB (DNA fragmentation factor subunit beta)
- AEBP1 (AE binding protein 1)
